BRAF1
Homo sapiens, Enrichr library LINCS L1000 CRISPR KO Consensus Sigs

Set type: genes differentially expressed after knockdown, knockout, mutation or overexpression of the named gene
Resource: https://maayanlab.cloud/sigcom-lincs/#/Download

Up-regulated or higher (245):
ABCA8, ABHD6, ACVR1B, ADGRG6, ADIRF, AIM2, AK1, AKR7A2, ANGPTL2, AQP3, ARHGAP32, ASPA, ATP10A, AUTS2, AXL, BBX, BEX3, BGN, BPHL, C1QTNF3, CANT1, CARMIL1, CASP2, CCDC86, CCDC92,
CD37, CEBPA, CHAC1, CHN2, CIAO3, CLEC1B, CLGN, CNP, COL1A2, COL5A2, COL6A1, COL6A2, COL6A3, COLEC12, COMP, CPA3, CPB1, CRISPLD2, CSNK1G2, CTSK, CX3CR1, CXCL14, CYB5R3, DACH1, DCN,
DEGS1, DENND5A, DLX2, DNAJC12, DNASE1L3, DNMT3B, DSP, DUSP7, EHD3, EIF4EBP2, ELN, ELOVL5, ENAH, ENPP1, EPB41L3, EPB41L4B, EZR, FAM117A, FAM13A, FAM234B, FBLN1, FBLN2, FBXO28, FOXF2, FRS2,
FSTL1, GAS1, GLO1, GMPR, GPNMB, GPRC5A, GPX4, GREM1, GSTM3, GUCY1A1, GULP1, HAL, HMGCS1, HNRNPL, HOXC10, HOXC6, HSDL2, HSPB8, IFI6, IGFBP6, INPP4B, ISCU, JCHAIN, KANK1, KIFAP3,
KLF10, KLF11, KRT14, KRT16, KRT19, LAMB1, LAPTM4A, LIMA1, LPAR1, LPCAT1, LRRC15, LRRC17, LTBP1, LUM, LYZ, MAP3K5, MAP7, MAPK13, MARCKS, MCUB, MFAP2, MFAP4, MLLT3, MMP2, MNT,
MOK, MOXD1, MT1M, MTCL1, MX2, MXRA8, MYCL, MYO1F, NAV3, NDN, NEFH, NKX3-1, NOTCH1, NOTCH2, NRIP1, NUAK1, NUTF2, NVL, OSR2, P3H4, P4HA1, PAK6, PAPSS2, PCK1, PCOLCE,
PDGFRA, PDZRN3, PENK, PIP4K2A, PJA1, PLEK, PLEKHA5, PLXNC1, PLXND1, POLR3B, PRKAR1A, PRKAR2B, PRPF4, PRRC2C, PSIP1, PTGDS, PTGES, PTP4A2, PTPN13, PUM3, PWWP3A, QDPR, RAB8A, RANBP6, RBM34,
RBP4, RCL1, RCN1, RCN3, REEP1, RET, RETREG2, RGS3, RNF144A, S100A7, SAR1A, SC5D, SCO2, SCUBE2, SCYL3, SERPINB1, SERPINB4, SERPINB6, SERPINB9, SERPINF1, SERPINH1, SERPINI1, SERTAD2, SH3BP4, SIDT2,
SKAP2, SLC1A1, SLC20A1, SMARCA2, SOX9, SPINK2, SPOCK1, SPRR1B, SPRR2B, SRPX, STAT1, STIMATE, STK10, STUB1, SUCO, SUPV3L1, TAF10, TBC1D9, TBX3, TIAM1, TIMM22, TMEM106C, TMEM45A, TNFAIP6, TNFRSF10B,
TPM1, TPSAB1, TPSB2, TRIM14, TRIM8, TSPAN13, TTC39A, TWIST1, UAP1, USP48, VAT1, VCAM1, WDR19, WDTC1, WWC3, ZBTB18, ZC3HAV1, ZNF544, ZNF586, ZSCAN18

Down-regulated or lower (247):
A2M, ACP1, ACTA1, ACTB, ACYP2, ADAM9, ADGRL2, ADM, AK4, AKAP1, AKR1B10, AKR1C1, AKR1C3, ALDH1A1, ALDH1A2, ALDH3A1, ALG5, ANXA3, ARPP19, ARRB2, ATG5, ATP6V1H, AZGP1, B3GNT2, BANF1,
BCL2A1, BEX4, CA2, CALD1, CANX, CCL20, CCN2, CCND2, CD200, CD55, CD58, CD59, CD9, CEACAM8, CFI, CHD7, CHI3L1, CHST2, CITED2, CLDN1, CLDN8, CLEC11A, COMMD10, CP, CRABP1,
CREM, CRIP2, CRK, CTTN, CXCL5, DEFA4, DIPK1A, DLST, DNTT, DUOX2, DUT, EDEM3, EGR2, EHF, EIF5, ELANE, ELAVL1, ELF5, ELK4, EML4, EMP1, EMX2, ENTPD1, EREG, ETS2,
ETV1, FABP7, FBXO11, FERMT1, FGG, FHL1, FOLR1, FZD6, G6PD, GAB2, GABRP, GALNT12, GBE1, GINS2, GMFG, GNAI3, GPHN, GRIA2, GSTT1, GYPC, HACD1, HACD3, HDGFL3, HEY2, HHEX,
HIRA, HLF, HOPX, HS3ST1, HSPH1, IARS2, ID3, ID4, IGFBP2, IQGAP2, ITGA6, ITM2A, ITPR1, KCTD14, KCTD9, KLK5, KLRB1, KPNA3, KPNA4, KRT7, KRT8, LBH, LDB3, LEF1, LMO4,
LPAR6, LPXN, LRP12, LRP4, LTF, LYN, MAD2L1, MAGEA12, MAGEA6, MAOA, ME2, MED6, MEX3C, MFAP5, MLXIP, MMP12, MMP7, MMP8, MPO, MPPED2, MRPS28, MS4A3, MSLN, MYBPC1, MYH2,
MYL2, NDC1, NES, NHERF1, NMD3, NQO1, NT5E, NUP85, NUSAP1, OXTR, PCLAF, PCNA, PCP4, PDAP1, PDE4B, PDE8A, PDE8B, PDHX, PDIA3, PDLIM5, PEG3, PHLDA1, PLN, PLVAP, PMAIP1,
PNMA8A, POSTN, PPP1R13B, PRKCH, PRKCQ, PRNP, PRSS21, PSMB8, PTP4A3, PTPRN2, RAD23B, RAD51AP1, RAP2A, RCBTB2, RCN2, RGCC, RNF128, RSL24D1, RUBCNL, S100P, SALL1, SCN3A, SCRG1, SDHAF3, SELENOT,
SERPINA1, SERPINB5, SERPINB7, SLC38A1, SLC43A3, SLC6A14, SLC7A11, SLN, SLPI, SMAD4, SNRPB, SNX5, SORBS2, SOX17, SPP1, SPRY1, SPTSSA, SRSF1, SYNE2, TACSTD2, TBXA2R, TCL1A, TESC, TGFBR2, THBS1,
TIMM9, TIMP1, TM4SF1, TM6SF1, TMEM100, TMEM126B, TNFRSF12A, TNNI2, TNNT1, TPM4, TRAF3IP2, TSPAN7, TTN, TYMS, UGT2B28, USP7, WT1, YBX3, ZBTB16, ZDHHC13, ZMYND11, ZNF277
